Gene set: GSE42805,GSE42811 1 V 0 COCAINE MOUSE
Species: Mus musculus
Database: Enrichr library RummaGEO DrugPerturbations 2025
Study: GSE42805, GSE42811
Set type: genes differentially expressed after treatment with a drug or compound
Resource: https://rummageo.com/

Up-regulated or higher (701):
Aasdhppt Abhd17b Abhd3 Abracl Acbd5 Acsl3 Acsl5 Actr10 Actr6 Acvr2a Acyp2 Adh5 Adss2 Aftph Aida Akirin2 Ankrd13c Anp32a Anp32b Anp32e Ap1s2 Ap3m1 Ap3s1 Apex1 Api5
Araf Arfip1 Arhgap12 Arhgap5 Arl1 Arl6ip1 Armc1 Armcx5 Arpc3 Arpc5l Asb13 Asdurf Aspa Asph Atad1 Atf4 Atg5 Atp5mj Atp5mk Atp5pd Atp6ap2 Atp6v1d Atp6v1g1 Atxn7l3b AW554918
Azin1 Azin2 Bbip1 Bbs4 Bcap29 Bcap31 Bcas1 Bcas2 Bccip Bckdhb Bet1 Bex4 Bivm Bmi1 Bnip3l Brd7 Brix1 Btbd1 Btf3 Btf3l4 Bud31 Bzw1 C1d C1galt1 Cab39
Cacul1 Cacybp Calm2 Capza2 Cbx3 Ccdc107 Ccdc127 Ccdc181 Ccdc43 Ccdc47 Ccdc59 Ccng1 Ccnh Cd164 Cd200 Cdadc1 Cdc123 Cdc26 Cdc42 Cdc42ep3 Cdc42se1 Cdc50a Cdkl2 Cdkn2aip Cebpg
Cep15 Cep83 Cept1 Cers2 Cert1 Cetn2 Cetn3 Cfap36 Cfap418 Cfdp1 Cfl2 Cggbp1 Chchd3 Chgb Chm Chmp2b Chmp5 Ciao2a Cibar1 Cmas Cmpk1 Cnn3 Cnot7 Cntln Commd3
Commd6 Commd8 Cops2 Coq3 Cort Cript Crot Csgalnact2 Cstf3 Ctcf Cul3 Cwc15 Daam1 Dbi Dcun1d1 Ddx10 Ddx52 DEFB115 Dek Dennd10 Denr Dhx40 Dkc1 Dnaaf11 Dnaja1
Dnajb6 Dnajb9 Dnajc14 Dnajc2 Dnajc21 Dnajc8 Dnajc9 Dr1 Dram2 Drc8 Dstn Dtna Dusp19 Dusp23 Dynlt3 Eapp Echdc1 Eef1akmt2 Eef1e1 Ei24 Eid1 Eif1ax Eif2s2 Eif4b Eif4e
Eif4g2 Eif5 Eif5b Eloc Elp4 Emc2 Emc7 Ensa Eny2 Epb41l2 Epm2aip1 Eps15 Erbb4 Ergic2 Esrrg Etfb Evi2a Exoc5 Fam107b Fam133b Fam169a Fam204a Far2 Fbxo22 Fcho2
Fkbp3 Fmr1 Fnip1 Fpgt Frg1 Fsaf1 Fundc1 Fxyd6 Rufy3 Fyttd1 G3bp2 Gabarapl2 Galnt1 Gap43 Gdi2 Ggps1 Gigyf2 Glod4 Glrx3 Glyr1 Cycs Gmfb Gnai1 Golm2 Golt1b
Gorab Gpatch11 Gpatch4 Gpbp1 Gpm6b Gpn1 Gpx8 Gramd2b Grsf1 Gtf2e2 Gtf2f2 Gtf2h5 Gtf3c6 Gtpbp10 H1f0 H2az1 Hacd3 Haus2 Haus3 Hax1 Hbs1l Hdac2 Hddc2 Hdgfl3 Herc4
Higd1a Hikeshi Hint1 Hmgb1 Hmgb2 Hmgb3 Hmgn2 Hmgn5 Hnmt Hnrnpa1 Hnrnpa2b1 Hnrnpa3 Hnrnpc Hnrnpk Hpf1 Hprt1 Hsd17b12 Hsp90aa1 Hsp90b1 Hspa13 Hspd1 Hspe1 Htatsf1 Idi1 Ier3ip1
Ifrd1 Ift57 Igbp1 Inpp4b Ireb2 Isca2 Itgb1 Itm2a Jam3 Jpt2 Jrkl Katnbl1 Kcnip4 Kdsr KIAA1143 Kif5b Klhdc8a Kras Krcc1 Krr1 Lamtor3 Laptm4a Larp7 Lbh Dld
Lgalsl Lhfpl3 Lims1 Lin52 Lix1 Llph Lrch2 Lsm8 Luzp2 Lyar Lypla1 Lyrm1 Fez1 Macir Mageh1 Map4 Map7d2 Matr3 Mcts1 Mdh1 Med30 Med6 Metap2 Mff Mfsd1
Mindy3 Mitd1 Mlc1 Mllt11 Mob1a Mocs2 Morf4l1 Morf4l2 Mosmo Mospd2 Mphosph6 Mrpl3 Mrpl32 Mrpl33 Mrpl40 Mrpl48 Mrpl51 Mrps23 Mrps31 Msantd4 Msmo1 Mtap Mterf2 Mterf4 Mtln
Mtres1 Mtx2 Mzt1 Naa30 Naa50 Nabp1 Nap1l1 Nap1l3 Nap1l5 Ncbp2 Ndfip1 Drg1 Ndufaf2 Ndufaf5 Ndufb1 Ndufb3 Ndufb5 Ndufc2 Ndufs4 Ndufs5 Necap1 Nek1 Ngly1 Ngrn Nifk
Nol7 Nop16 Npepps Npm1 Nt5c Nt5c3 Nucks1 Nudcd2 Nudt4 Nxt2 Ociad1 Ociad2 Odr4 Ola1 Omg Orc6 Ostn Oxnad1 Oxr1 Oxsm Pafah1b2 Paip1 Paip2 Pak1ip1 Pbdc1
Pcmt1 Pcmtd2 Pcnp Pdcd10 Pdcl Pde1a Pdia3 Pea15a Pgrmc1 Phf20l1 Phf6 Phyh Picalm Pla2g7 Pnrc2 Poglut1 Pold3 Pole4 Polr2h Polr2k Polr2m Pop4 Ppia Ppih Ppil3
Ppp1cb Ppp2r2b Ppp3cb Ppp4r2 Ppp6c Prdx1 Prim1 Prkar1a Prkd3 Pros1 Prpf40a Prps1 Prrg1 Prxl2a Psip1 Psma3 Psma4 Psme4 Ptbp2 Ptbp3 Ptges3 Ptma Ptn Ptp4a2 Pts
Rab10 Rab11a Rab14 Rab18 Rab1a Rab28 Rab5a Rab5if Rab6a Rab8b Rabep1 Rad21 Rad23b Ralyl Ramac Ranbp1 Rap1a Rap2c Rbbp4 Rbis Rbm17 Rbm39 Rbm6 Rbm8a Rcn2
Rdh11 Rgs10 Rgs2 Rheb Rida Rin2 Rit2 Rnf11 Rnf13 Rnf2 Rnf227 Rpe Rpf2 Rpl10 Rpl22l1 Rprd1a Rprm Rps6kb1 Rragb Rsl1d1 Rsl24d1 Rsrc1 Rsrc2 Rwdd2b Sanbr
Sap18 Sar1b Sarnp Sccpdh Scoc Sec11c Sec22b Sec62 Seh1l Selenof Selenop Senp2 Senp6 Septin2 Septin6 Septin7 SERF1B Serp1 Setd3 Sfr1 Sh3bgrl Sh3glb1 Ska2 Skp1 Slc1a3
Slc25a14 Gda Slc25a36 Slc25a46 Slf2 Slurp2 Smim11 Smim15 Smim26 Smim8 Smndc1 Sms Snap25 Snrnp27 Snrpb2 Snrpd1 Snw1 Snx10 Snx13 Snx16 Snx5 Snx6 Snx7 Sparc Spcs2
Spryd7 Srp19 Srsf10 Srsf3 Srsf7 Ssb Ssna1 Ssr3 St13 St3gal4 Stac2 Stard7 Steep1 Stk17b Stmn3 Stradb Strap Stx12 Stxbp3 Sub1 Sucla2 Suclg2 Sumo1 Sumo2 Suz12
Syap1 Syf2 Sypl1 Syt16 Taf11 Tafa2 Tagln3 Tank Tbc1d15 Tbca Tbpl1 Tcea1 Tceal1 Tceal3 Tceal8 Tceal9 Tfam Tfb2m Thap12 Them4 Thrap3 Thumpd1 Thyn1 Timm21 Tm2d1
Tma7 Tmco1 Tmed2 Tmed7 Tmem100 Tmem117 Tmem128 Tmem161b Tmem183a Tmem243 Tmem35a Tmem41b Tmem65 Tmem68 Tmem70 Tmpo Tmx1 Tmx3 Tor1aip2 Tpgs2 Tpm4 Trappc13 Trappc2 Trappc6b Trmt10c
Trnt1 Tspan13 Tspan31 Tspan6 Tspyl4 Ttc33 Twf1 Txn1 Txndc16 Txndc9 Txnl1 Tyw5 Uba3 Ube2b Ube2d1 Ube2d2a Ube2d3 Ube2f Ube2g1 Ube2n Ube2q1 Ube2q2 Ube2v2 Ubxn2a Ubxn8
Uchl5 Ucn Ufd1 Ugp2 Uqcc1 Uqcrb Uqcrc2 Uqcrh Usp1 Usp14 Usp16 Utp3 Vamp3 Vamp4 Vapa Vbp1 Vdac3 Vkorc1l1 Vma12 Vma21 Vopp1 Vps26a Vps35 Vps36 Vps54
Wdr53 Wtap Xrcc4 Yes1 Yipf4 Ykt6 Yme1l1 Ywhah Ywhaq Zbtb33 Zbtb35 Zbtb6 Zc2hc1a Zc3h15 Zc4h2 Zdhhc2 Zdhhc20 Zfand5 Zfand6 Zfp2 Zfp354c Zfp422 Zfp770 Zmpste24 ZNF35
Zwint

Down-regulated or lower (442):
Pcdhgc3, Plk5, Spen, Pcsk7, Per3, Taok2, Tln1, Slc4a3, Gpaa1, Huwe1, Map3k11, Tbrg4, Prag1, Anapc2, Hspg2, Tom1l2, Lsm14b, Ambra1, Grm3, Thop1, Ncam1, Pabpc1l2b, Plec, Cpt1c, Camta2,
Ark2c, Prr12, Sorl1, Ecel1, Map1a, Notch1, Elk4, Srf, Mospd3, Ipo13, Zfhx3, Ank3, Bsn, Ep400, Sgsm2, Dip2b, Tmem132a, Kcnh3, Mn1, Nlgn3, Klhl3, Sema3f, Fbxl12, Epg5, Asic1,
Mzf1, Zfp319, Ankdd1a, Slit3, Cbarp, Ubr4, Zzef1, Cabin1, Rnf31, Irf2bp1, Ncln, Gse1, Pias4, Zfp532, Pcdhgc5, Cysrt1, Rpl12, Hcfc1, Slc27a1, Actn1, Slc9a1, Nfkb2, Ogdhl, Zfpm1, Sipa1l3,
Nphp4, Slc68a1, Caskin1, Pou3f1, Zer1, Trio, Dync1h1, Pcsk1n, Upf1, Plxnb1, Sbf1, Kmt2b, Kmt2d, Nckipsd, Shisa7, Igsf8, Aatk, Tenm2, Celsr2, Sorbs1, Ago2, Wdr81, D630045J12Rik, Pcnt, Dlgap2, Proser1,
Zfp526, Tbc1d10b, Celf5, Cacna1c, Herc2, Lamb1, Marchf9, Atxn1, Sema6b, Cdh22, Crtc1, Rptor, Tnrc18, Yipf3, Lrfn3, Ep300, Cherp, Rps6ka2, Kcnq2, Nme7, Atp9b, Bckdha, Man2b2, Kcnb1, Dhx34,
Adgrb2, Tmprss9, Ttyh3, Zbtb7a, Sema4b, Wnk2, Nrg2, Sidt2, Ckb, Slc32a1, Iffo1, Zfhx2, Rnf126, Fam171a2, Zfp219, Nup214, Lrp4, Rgs9, Ksr2, Cnnm3, Megf8, Ptprs, Rnf123, Adnp, P4htm,
Ptov1, Ptprn, Abl2, Ptprf, Snrpa, Lmf1, Trim46, Clptm1, Klhl34, Mta1, Flrt1, Lrp5, Foxk1, Ap2a1, Dyrk1b, Mrtfa, Map6, Speg, Phlpp1, Foxg1, Med16, Znfx1, Bcan, Ncor2, Degs2,
Agap2, Slc12a5, Zfp516, Ptk7, Pcnx1, Ctnnd2, Rusc2, Dhx30, Lrp3, Kif17, Dchs1, Rab36, Prpf8, Mtcl2, Ccdc85c, Syvn1, Zc3h7b, Pigt, Gpr25, Srcap, Trerf1, Chpf, Map1s, Mef2d, Zfp574,
Nup188, Syngap1, Nrxn2, Cnnm2, Tnk2, Dst, Nf1, Cit, Sptbn4, Gba2, Sgsm3, Tnfrsf4, Slc6a20b, Pptc7, Myo7a, Lrrc4b, Pcdhga12, Tmem198, Cacna1h, Zdhhc18, Wwc1, Oplah, Abca2, Zswim4, Pcdh1,
Ahdc1, Ndufs7, Lamc1, Ggcx, Hcn2, Pkd1, Iqsec2, Wdfy3, Sez6l2, Coro7, Myo18a, Prrc2a, Trim28, Cad, Rnpepl1, Abcb8, Ncan, Dennd4b, Dtx1, Mark1, Tmem131, Rab11fip3, Ttbk2, Sec31a, Scap,
Arid1a, Zfp609, Trrap, Ints1, Atg2a, Ltbp4, Slc25a28, Med15, Gga2, Atp1a3, Zcchc14, Man2a2, Arid1b, Tsc2, Cacng8, Kcng3, Tlnrd1, Sbno2, Mtor, Ube4b, Cul9, Mapk8ip3, Ppp6r1, Cacna1a, Dtx2,
Capn15, Rexo1, Svil, Mprip, Slc25a42, Dnm2, Nol6, Esrra, Tmem121, Slc12a9, Myh7, Ajm1, Nisch, Fam20c, Adrb1, Ripor1, Tnfrsf11a, Usp20, Atp8b2, Pcnx2, Tmem201, Lmtk3, Vps51, Grtp1, Fry,
Gaa, Ppp1r10, Ppp1r16b, Gtf3c1, Fbxo41, Fam78b, Inf2, Mrpl4, Brd4, Bptf, Neurl1b, Kdm4a, Isyna1, Plbd2, Trappc9, Chd4, Bag6, Slc6a1, Cers1, Cacna1b, Icam5, Sptb, Carm1, Mapkbp1, Dapk3,
Shc3, Pitpnm2, H1f10, Cacfd1, Cic, Plxnb2, Ptpn23, Bcl9l, C1qtnf4, Dop1b, Cluh, Nos1ap, Fryl, Plekha6, Btbd17, Iqsec1, Emc1, Sympk, Slc22a17, Vps18, Myh9, Ppp2r5b, Bicra, Baiap2, Cacna1i,
Nav2, Xpo6, Ube2o, Kcng2, Cbx4, Zfhx4, Gas2l1, Grik5, Mast3, Dipk1b, Clstn3, Scaf1, Trim62, Rasgrp2, Ubap2, Fxyd1, Tmem94, Rbck1, Jag2, Ehmt2, Smarca4, Jade2, Nova2, Mink1, Ldb1,
Notch2, Sez6, Sf1, Dctn1, Prex1, Msantd1, Sarm1, Edc4, Grin1, Sec24b, C2cd2l, Grin2a, Setd1b, Gpc1, Pitpnm1, Klhl35, Agap1, Numa1, L1cam, Bahcc1, Kcnh2, Neurl4, Kcnt1, Por, Fbxw4,
Ncdn, Dnaaf5, Ehmt1, Gcn1, Btbd2, Zfp523, Usp50, Cyp2u1, Chadl, Atp11a, Rnase12, Bhlhe41, Rgma, Supt5, Fasn, Pcnx3, Dgki, Nup210, Zfp142, Tln2, Fgfr3, Ncoa3, Rere, Atp9a, Numbl,
Med9, Adgrb1, Dlgap4, Inpp4a, Hnrnpul1, Zfp865, Fbxl18, Zswim5, Nacad, Tpbgl, Ppfia4, Hectd4, POM121C, Ap3d1, Lrp1, Irs2
